Intestinal Epithelial Stopflox Stopdiec GSE140518 1
Mus musculus, Enrichr library RNAseq Automatic GEO Signatures Mouse

Study: GSE140518
Set type: genes differentially expressed between conditions of a GEO RNA-seq study

Up-regulated or higher (250):
Arf1, Mttp, Prr13, Reep6, Cldn15, Nos2, Slc60a1, Cox8a, Prss30, Actr3, Plac8, Muc2, Atp6ap2, Ocln, Bkgd, Atp8b1, Ighv1-64, Ppt1, Tm4sf20, Ppp1cb, Elf3, Rpl10, Ptbp3, Tmsb10b, Psme2,
Asap2, Tmcc3, Fgl2, Slc34a2, H3f3a, Aldh1a1, Wasl, Vstm5, Tmem236, Myo1d, Ces2a, Gm1123, Pnrc1, Ndfip1, Insig2, Cst6, Reg3g, Gm8797, Rnf128, Ceacam1, Mgat4a, Hnf4g, Sdha, Creg1, Gprc5a,
Naip1, Aldh3b1, Stom, Clca1, Smpdl3a, Slc52a3, Acap2, Capns1, Gpa33, Skp1, Sprr1a, Slc25a5, Cystm1, Sowaha, Fcgbp, Mdh2, Lgals9, Abhd6, Gm11437, Dbi, Slc6a20a, Atp5po, Cdh17, Lamp2, A1cf,
Fam20a, Rab5c, Reg3b, Mep1b, Prss32, Tm9sf2, Aldob, Tmem9b, Npas2, Tm6sf2, Gsto1, Sgpl1, Prxl2b, Elob, Akr1a1, Cox6b1, Clca4b, Slc35g1, Mep1a, Smpdl3b, Suox, Cdhr5, Pof1b, Slc51a, Tspan3,
Trim31, Rfk, Ccl25, Hexb, Slc28a2, Tgm2, Cox6c, Gstp1, Cltc, Cx3cl1, Sis, Edf1, Ca12, B4galnt2, Ubb, Mgst1, Prss23, Slc7a7, Golm1, App, Ptprj, Apob, Smim24, Cd164, Tmem238l,
Tram1, Slc7a9, H3f3b, Gm10177, Zg16, Myl12b, Entpd8, 2010106E10Rik, Abcg2, Sectm1b, Pnp, Anxa13, Tcn2, Lamp1, Lrrc19, Anapc13, Gnpda1, Pdcd6, B2m, Clic5, Bak1, Lap3, Slc44a1, Capzb, Otc,
Tmed10, Rrbp1, Cd38, Gm12435, Gucy2c, Gng12, Sdcbp2, Slc46a3, Aoc1, Gpat3, Cyp3a13, Bpnt1, Gng5, Lclat1, Cldn3, Slc40a1, Kdelr2, Cox7a1, Prdx6, Muc4, Sar1b, Uba1, Gabarap, Calm1, Ywhab,
Ubb-ps, Fmo5, Clic1, Srxn1, Pnp2, Mgat4c, Epcam, Adgrg7, Lgals3bp, Ifit1bl1, Cox6a1, Cdc42, Cyp4f14, B3gnt7, Sult1b1, Dazap2, Ogdh, H2-Q2, Vmp1, Clptm1, Slc44a4, Itm2b, Ms4a8a, Rpl27-ps3, Gdpd1,
Rps27l, Rac1, Abcg8, Naaladl1, Lypla1, Apoa1, Tfg, Fuca1, Chmp1b, Slc3a2, Lsr, Tmbim6, Adam10, Ybx1, Gsdmd, Cox4i1, Arf4, Gm7336, Dmbt1, Anpep, Cd74, Arl1, Tax1bp3, Acp5, Zbp1,
Pfn1, Oat, Prap1, H2-DMa, Mgam, St3gal4, Ahcyl2, Lypd8, Stt3a, Agmo, Tnfaip1, Scp2, Tff3, Exoc3l4, 2610528J11Rik, Kbtbd11, Tpt1, Rab5a, Mdh1, Isx, Slc25a48, Tspan8, Ubd, Kbtbd7, Txndc17

Down-regulated or lower (250):
Spib, Sdccag8, Stn1, Lrrc8a, Clmn, Ctcfl, Klrb1, Dock10, D17H6S53E, Cacfd1, Cchcr1, Prune2, Gm11225, Syt10, Creld1, Gnat2, Mical3, Moxd2, Gm6092, Vmn2r55, Spaca4, Lrat, Eml6, Kif3c, Abca12,
Igf2bp2, Syde2, Mctp1, Gm5898, Grk3, Dnaaf3, Syt11, Chrm3, Galnt17, Abhd2, Ppp1r16b, AC149090.1, Atxn7l1, Gm15515, Csrnp2, Nsmaf, Pla2g4c, Trpc1, Ebf1, Muc5b, Sh3rf3, Cdc6, Gm15185, Synj2, Sh2d7,
Hck, Cep250, Atg16l2, Ogfrl1, Bcl7c, Cask, Pdss2, Chrna9, Per2, Cep152, Thumpd3, Klkb1, Gm9726, Map3k1, Ahdc1, Nudt16, Topbp1, Gm19087, Gm16011, H2-Q7, Plppr3, Man2a2, Cracr2a, Klhl32, Pak2,
Atf7ip, Gm10684, Pfkfb2, Plekhb1, Wdhd1, Strip2, Gnl3, Sox4, Mt1, Hhat, Iqcb1, Saa3, Cyp2d26, Akr1c14, Clasrp, Kirrel3, Camk4, Hoxb6, Nrgn, Tfcp2l1, Ang4, Capn2, Man2c1, Cutal, Rab15,
4930529C04Rik, Calb1, Scarb1, Cachd1, RP23-296K6.1, Pycr1, Katnip, Itpr1, Pik3r5, Hsph1, Ankrd44, Trpm5, Ano3, Gm10134, Zan, Sox5, Zfp395, Slc6a14, Comt, Chst15, Fbf1, Sap25, Cpn1, Hoxb5, Cbx3,
Chpt1, Reg4, Wtap, Lmna, 9130230L23Rik, Mcc, Gm10563, Wdr37, Nt5e, Clk2, Spta1, Klhl31, Pecam1, Nebl, Sema6c, Pde6a, Bpifc, Avil, Dclk1, Tbc1d24, Pkm, Mapk8ip3, Agpat3, Dnah10, Spry2,
Proc, Exo1, Dhx16, Gm27149, Gm4034, Klhl35, H2ac7, Sass6, Fn3krp, Gdpd3, Tmem87a, Fam161b, Psme2b, Slc4a2, Fance, Siglec1, Scp2-ps2, Shfl, Gm3755, Camk2a, Ptar1, Mptx1, Habp2, Inpp4a, Ciart,
Gm43960, Gramd4, Ssh2, Cyp2b23, Sult6b2, Gm14667, Rgs13, Ly6g6e, Rassf4, Inf2, Zfp462, Gm12258, Trip4, Fa2h, Sh2d6, Fry, Rmc1, Nfia, Trim2, Stim1, Lbh, Celsr1, Cdk15, Slitrk2, Exoc8,
Mx1, Grhl2, Slc5a12, Utp25, Henmt1, Cenpc1, Zfp553, Nfasc, Yod1, Pde7a, Fndc5, Matk, Scai, Fkbp5, Bco1, Cux2, Ccdc63, Ubox5, Ptpro, Plcb2, Dpysl2, Adam1a, C2cd3, Slc39a1, Pla2g4b,
Dusp23, Slc45a1, Npffr1, Kcnh7, Fam193b, E2f1, Gm26931, Slc39a2, Vsig10l, Tchp, Gsta5, Hnrnpr, Prtg, Ubtf, Gm7816, Rorb, Emilin2, Utp14b, Camkk2, Clec2e, Phc1, Tbata, Pnliprp2, Slc19a1, Akirin1-ps
